LJP007 MCF7 24H-AZD4547-10
Homo sapiens, Enrichr library LINCS L1000 Chem Pert

Set type: genes differentially expressed after treatment with a drug or compound
Resource: https://clue.io/

Up-regulated or higher (135):
- NT5E (5'-nucleotidase ecto)
- NEU1 (neuraminidase 1)
- WDR45 (WD repeat domain 45)
- HLA-E (major histocompatibility complex, class I, E)
- DNASE1L1 (deoxyribonuclease 1 like 1)
- GRN (granulin precursor)
- FXYD3 (FXYD domain containing ion transport regulator 3)
- ITGB5 (integrin subunit beta 5)
- ZFP36L2 (ZFP36 like 2 zinc finger CCCH-type)
- PPL (periplakin)
- F13A1 (coagulation factor XIII A chain)
- AGR2 (anterior gradient 2, protein disulphide isomerase family member)
- DDR1 (discoidin domain receptor tyrosine kinase 1)
- AMIGO2 (adhesion molecule with Ig like domain 2)
- SESN1 (sestrin 1)
- DCLK1 (doublecortin like kinase 1)
- LDLR (low density lipoprotein receptor)
- IFI6 (interferon alpha inducible protein 6)
- CYP51A1 (cytochrome P450 family 51 subfamily A member 1)
- HMGCS1 (3-hydroxy-3-methylglutaryl-CoA synthase 1)
- RPL31 (ribosomal protein L31)
- ELOVL5 (ELOVL fatty acid elongase 5)
- SQSTM1 (sequestosome 1)
- ANXA4 (annexin A4)
- GATA3 (GATA binding protein 3)
- PLA1A (phospholipase A1 member A)
- BASP1 (brain abundant membrane attached signal protein 1)
- APOD (apolipoprotein D)
- S100A14 (S100 calcium binding protein A14)
- EIF2S3 (eukaryotic translation initiation factor 2 subunit gamma)
- GDF15 (growth differentiation factor 15)
- PHLDA2 (pleckstrin homology like domain family A member 2)
- SRPX (sushi repeat containing protein X-linked)
- IGBP1 (immunoglobulin binding protein 1)
- AREG (amphiregulin)
- ITGA6 (integrin subunit alpha 6)
- ORAI3 (ORAI calcium release-activated calcium modulator 3)
- SAT1 (spermidine/spermine N1-acetyltransferase 1)
- ERBB3 (erb-b2 receptor tyrosine kinase 3)
- CEACAM1 (CEA cell adhesion molecule 1)
- DCN (decorin)
- SNHG32 (small nucleolar RNA host gene 32)
- ABLIM1 (actin binding LIM protein 1)
- DDIT4 (DNA damage inducible transcript 4)
- RBKS (ribokinase)
- SLC16A6 (solute carrier family 16 member 6)
- RNASE6 (ribonuclease A family member 6)
- TACSTD2 (tumor associated calcium signal transducer 2)
- LPIN1 (lipin 1)
- VCAN (versican)
- MXI1 (MAX interactor 1, dimerization protein)
- ZBTB18 (zinc finger and BTB domain containing 18)
- SNCA (synuclein alpha)
- RNASE1 (ribonuclease A family member 1, pancreatic)
- CHGB (chromogranin B)
- BTG2 (BTG anti-proliferation factor 2)
- GSPT2 (G1 to S phase transition 2)
- PGGHG (protein-glucosylgalactosylhydroxylysine glucosidase)
- PRSS8 (serine protease 8)
- ABCC3 (ATP binding cassette subfamily C member 3)
- ALCAM (activated leukocyte cell adhesion molecule)
- PALLD (palladin, cytoskeletal associated protein)
- ST6GALNAC2 (ST6 N-acetylgalactosaminide alpha-2,6-sialyltransferase 2)
- ZNF91 (zinc finger protein 91)
- DUSP4 (dual specificity phosphatase 4)
- HOXB2 (homeobox B2)
- KRT18 (keratin 18)
- RAB38 (RAB38, member RAS oncogene family)
- PERP (p53 apoptosis effector related to PMP22)
- SLC67A1 (solute carrier family 67 member 1)
- PIK3IP1 (phosphoinositide-3-kinase interacting protein 1)
- BEX3 (brain expressed X-linked 3)
- SC5D (sterol-C5-desaturase)
- QPCT (glutaminyl-peptide cyclotransferase)
- CDK5RAP3 (CDK5 regulatory subunit associated protein 3)
- PYCARD (PYD and CARD domain containing)
- CAVIN2 (caveolae associated protein 2)
- WIPI1 (WD repeat domain, phosphoinositide interacting 1)
- GSTM3 (glutathione S-transferase mu 3)
- DMAC2L (distal membrane arm assembly component 2 like)
- HTATIP2 (HIV-1 Tat interactive protein 2)
- PTGIS (prostaglandin I2 synthase)
- DEPP1 (DEPP autophagy regulator 1)
- SPINK2 (serine peptidase inhibitor Kazal type 2)
- HMGCR (3-hydroxy-3-methylglutaryl-CoA reductase)
- MMP7 (matrix metallopeptidase 7)
- FABP4 (fatty acid binding protein 4)
- VIM (vimentin)
- INSIG1 (insulin induced gene 1)
- CD55 (CD55 molecule (Cromer blood group))
- PECAM1 (platelet and endothelial cell adhesion molecule 1)
- CDKN1A (cyclin dependent kinase inhibitor 1A)
- XIST (X inactive specific transcript)
- RAP1GAP (RAP1 GTPase activating protein)
- VTCN1 (V-set domain containing T cell activation inhibitor 1)
- IRS2 (insulin receptor substrate 2)
- MME (membrane metalloendopeptidase)
- RGS5 (regulator of G protein signaling 5)
- FADS1 (fatty acid desaturase 1)
- SQLE (squalene epoxidase)
- SCD (stearoyl-CoA desaturase)
- TFF1 (trefoil factor 1)
- TRAPPC6A (trafficking protein particle complex subunit 6A)
- DKK3 (dickkopf Wnt signaling pathway inhibitor 3)
- N4BP2L2 (NEDD4 binding protein 2 like 2)
- ARG2 (arginase 2)
- FHL2 (four and a half LIM domains 2)
- OLFM4 (olfactomedin 4)
- MSMO1 (methylsterol monooxygenase 1)
- H2AC6 (H2A clustered histone 6)
- PCMTD2 (protein-L-isoaspartate (D-aspartate) O-methyltransferase domain containing 2)
- TXNIP (thioredoxin interacting protein)
- TRAF5 (TNF receptor associated factor 5)
- FOXO4 (forkhead box O4)
- TBX3 (T-box transcription factor 3)
- BIK (BCL2 interacting killer)
- CFD (complement factor D)
- MFAP5 (microfibril associated protein 5)
- YPEL5 (yippee like 5)
- SEPTIN6 (septin 6)
- PDZK1IP1 (PDZK1 interacting protein 1)
- RASSF2 (Ras association domain family member 2)
- NPY1R (neuropeptide Y receptor Y1)
- RAB11FIP1 (RAB11 family interacting protein 1)
- ITGBL1 (integrin subunit beta like 1)
- TM7SF2 (transmembrane 7 superfamily member 2)
- POLR1D (RNA polymerase I and III subunit D)
- SPATA20 (spermatogenesis associated 20)
- CD52 (CD52 molecule)
- MOAP1 (modulator of apoptosis 1)
- PDCD4 (programmed cell death 4)
- P4HTM (prolyl 4-hydroxylase, transmembrane)
- SLC30A1 (solute carrier family 30 member 1)
- SGK1 (serum/glucocorticoid regulated kinase 1)
- RFX5 (regulatory factor X5)

Down-regulated or lower (80):
ADISSP, AKR1B10, AUTS2, BCHE, BIRC5, BTG3, CA2, CCNA2, CCNF, CDC20, CDK1, CNR1, CRLF1, CSRP2, DHRS2, DPH2, EIF5, ENO1, ENPP2, FOXM1, GINS1, GINS2, GLUL, GRWD1, H2AX,
HEY1, HMGB2, IGFBP5, KHDRBS3, KIF14, KIF20A, KRAS, LMO4, MYBL2, NEK2, NMU, NOL3, NR1H2, ODC1, PCNA, PDLIM1, PGAM1, PITX1, PKM, PLEKHJ1, PLK1, PLOD2, POLE2, POU4F1, PPIB,
PPP1CA, PRKACB, PSD3, PTN, PXMP2, RBP1, RCAN1, RFC2, RGS4, RHOBTB3, SCG5, SCRG1, SDC2, SERPINA1, SRM, STMN1, TAGLN2, TMEM47, TMPO, TMSB15A, TNC, TNFAIP6, TPBG, TUBB, TUBB3,
UBE2C, UGT2B28, YKT6, ZMIZ1, ZWINT
